Organism: Homo sapiens
Source: Harmonizome dataset Tahoe Therapeutics Tahoe 100M Perturbation Atlas
Set type: drug perturbation
Association: gene-drug perturbation associations by differential expression of gene following drug perturbation
Measurement: gene expression by RNA-seq

Increased expression (100):
RPS6, POLR2A, HSPA8, RPS12, REV3L, TMEM117, RPS2, YBX3, ARL6IP1, CASZ1, CEACAM5, BMPR2, APLP2, RPS19, MUC5B, B2M, TLN1, PTPRG, IFI27, RPS8, EPHA4, MAP1LC3B, LARGE1, IL32, SULF2,
MT2A, LOC102724023, HSPG2, POLH, XPC, ASCC3, TENT5A, CELF2, SMARCA2, IFIT3, TAF3, RPS27, SAMD4A, UBTF, EEF1A1, DDX24, POLR2L, RPL36, PRRC2B, ANXA4, HLA-E, TBC1D4, PPP1R15A, ARL15, ABTB2,
B3GALNT2, TAX1BP1, RNF213, ATF3, ADAMTS17, MAD1L1, GDF15, THRB, ASH1L, CST3, FOSB, FBXO32, ZDHHC14, OGFOD1, GNAS, VIM, IFIT2, GLIS3, ZMAT3, PRPF40A, MTHFD1L, IKBIP, CALM2, SFTPA2, ATXN1L,
ARID4B, TMC5, MED29, SOX4, TPM3, WNK1, MRPL33, CACNB2, CLIP1, REST, ITFG1, TIGAR, ISG15, COL26A1, RAB7A, COBLL1, SEPTIN11, ACLY, NSUN6, SELENOK, SYAP1, ARID1B, MYO6, BOD1L1, RPS29

Decreased expression (100):
- NPSR1 (neuropeptide S receptor 1)
- PTMA (prothymosin alpha)
- SLC7A11 (solute carrier family 7 member 11)
- CEMIP (cell migration inducing hyaluronidase 1)
- ANXA2 (annexin A2)
- FLNB (filamin B)
- ATP1B1 (ATPase Na+/K+ transporting subunit beta 1)
- CD55 (CD55 molecule (Cromer blood group))
- FAT1 (FAT atypical cadherin 1)
- GMDS (GDP-mannose 4,6-dehydratase)
- LDHA (lactate dehydrogenase A)
- GPRC5A (G protein-coupled receptor class C group 5 member A)
- ANTXR2 (ANTXR cell adhesion molecule 2)
- VCL (vinculin)
- GRIN2B (glutamate ionotropic receptor NMDA type subunit 2B)
- AGAP1 (ArfGAP with GTPase domain, ankyrin repeat and PH domain 1)
- HSPA5 (heat shock protein family A (Hsp70) member 5)
- PRELID2 (PRELI domain containing 2)
- NALF1 (NALCN channel auxiliary factor 1)
- ITGA6 (integrin subunit alpha 6)
- SPTBN1 (spectrin beta, non-erythrocytic 1)
- TMSB10 (thymosin beta 10)
- ACTN4 (actinin alpha 4)
- SLCO1B3 (solute carrier organic anion transporter family member 1B3)
- TNS4 (tensin 4)
- GAPDH (glyceraldehyde-3-phosphate dehydrogenase)
- GREB1L (GREB1 like retinoic acid receptor coactivator)
- RNF43 (ring finger protein 43)
- ENO1 (enolase 1)
- ASPH (aspartate beta-hydroxylase)
- AHNAK (AHNAK nucleoprotein)
- TPM4 (tropomyosin 4)
- PPARG (peroxisome proliferator activated receptor gamma)
- PGK1 (phosphoglycerate kinase 1)
- KRT18 (keratin 18)
- GPHN (gephyrin)
- HSP90AA1 (heat shock protein 90 alpha family class A member 1)
- NDRG1 (N-myc downstream regulated 1)
- HNRNPA2B1 (heterogeneous nuclear ribonucleoprotein A2/B1)
- LRBA (LPS responsive beige-like anchor protein)
- ARHGAP32 (Rho GTPase activating protein 32)
- BIRC6 (baculoviral IAP repeat containing 6)
- MYO1E (myosin IE)
- SLC12A2 (solute carrier family 12 member 2)
- ALCAM (activated leukocyte cell adhesion molecule)
- ACTG1 (actin gamma 1)
- LPP (LIM domain containing preferred translocation partner in lipoma)
- BCAT1 (branched chain amino acid transaminase 1)
- ARHGAP26 (Rho GTPase activating protein 26)
- ITGB1 (integrin subunit beta 1)
- RNF217 (ring finger protein 217)
- PATJ (PATJ crumbs cell polarity complex component)
- SMYD3 (SET and MYND domain containing 3)
- ATXN1 (ataxin 1)
- CCNY (cyclin Y)
- PDLIM5 (PDZ and LIM domain 5)
- CALB1 (calbindin 1)
- PHLDA1 (pleckstrin homology like domain family A member 1)
- LRCH1 (leucine rich repeats and calponin homology domain containing 1)
- LRRFIP1 (LRR binding FLII interacting protein 1)
- EPS8 (EGFR pathway substrate 8, signaling adaptor)
- KLF5 (KLF transcription factor 5)
- SAMD5 (sterile alpha motif domain containing 5)
- POTEF (POTE ankyrin domain family member F)
- KRT8 (keratin 8)
- GBE1 (1,4-alpha-glucan branching enzyme 1)
- ANKRD17 (ankyrin repeat domain 17)
- HSPD1 (heat shock protein family D (Hsp60) member 1)
- FHIT (fragile histidine triad diadenosine triphosphatase)
- PALLD (palladin, cytoskeletal associated protein)
- PPP2R2A (protein phosphatase 2 regulatory subunit Balpha)
- FBXW7 (F-box and WD repeat domain containing 7)
- PKM (pyruvate kinase M1/2)
- GRB10 (growth factor receptor bound protein 10)
- GFPT1 (glutamine--fructose-6-phosphate transaminase 1)
- ECT2 (epithelial cell transforming 2)
- MAML2 (mastermind like transcriptional coactivator 2)
- TRIM2 (tripartite motif containing 2)
- MBNL2 (muscleblind like splicing regulator 2)
- SETD5 (SET domain containing 5)
- TBL1XR1 (TBL1X/Y related 1)
- SLC35F3 (solute carrier family 35 member F3)
- ZNF292 (zinc finger protein 292)
- DENND1A (DENN domain containing 1A)
- SLC2A1 (solute carrier family 2 member 1)
- PSD3 (pleckstrin and Sec7 domain containing 3)
- FNDC3B (fibronectin type III domain containing 3B)
- MGAT5 (alpha-1,6-mannosylglycoprotein 6-beta-N-acetylglucosaminyltransferase)
- NFIA (nuclear factor I A)
- RAP1B (RAP1B, member of RAS oncogene family)
- ANKRD11 (ankyrin repeat domain 11)
- USP34 (ubiquitin specific peptidase 34)
- PIGR (polymeric immunoglobulin receptor)
- FERMT1 (FERM domain containing kindlin 1)
- TBC1D22A (TBC1 domain family member 22A)
- MED13L (mediator complex subunit 13L)
- EREG (epiregulin)
- YWHAZ (tyrosine 3-monooxygenase/tryptophan 5-monooxygenase activation protein zeta)
- TAS2R14 (taste 2 receptor member 14)
- PRSS3 (serine protease 3)

Set: Idarubicin (hydrochloride)_LS 180
Idarubicin (hydrochloride) perturbation in LS 180 cell line (Tahoe Therapeutics)
